Gene set: BRD-K51189903_-666_HEPG2_6.0_h_10.0_um
Species: Homo sapiens
Database: Harmonizome dataset LINCS L1000 CMAP Signatures of Differentially Expressed Genes for Small Molecules
Set type: small molecule perturbation
Association: gene-small molecule associations by differential expression of gene following small molecule perturbation
Measurement: gene expression by L1000 assay

Increased expression (49):
1060P11.3, ABCA8, ADA2, ATP8A1, CA2, CCND2, CDKN1B, CDKN1C, CLIP2, COL15A1, COL1A1, DDIT4, DEPTOR, EDNRB, FGF13, FOLR1, GALNT3, GCH1, HERPUD1, HSPA1A, ITM2A, ITM2C, KCNN2, LGALS1, LTF,
LUM, MAP7, MAPT, MARCHF3, MATN2, NEFH, NID2, OSR2, PAN2, PDZRN3, PEG3, PLXNC1, PRPH, QPCT, RET, RPP38, SCD, SCGB2A1, SFRP4, SORL1, SRC, TBX3, TSPYL5, WARS1

Decreased expression (30):
ALDH1A3, ANKRD36B, AQP3, BCHE, BRD4, CD9, CHI3L1, EFEMP1, EFNB2, EMP1, GAGE3, GPRC5A, IL7R, LBH, LYPD1, MAP4K4, MET, MTCL1, NMU, NRN1, PLBD1, POLD4, PPL, RND3, SDC4,
SLC35F2, STK39, TFPI, TUBB2A, WEE1
